Organism: Homo sapiens
Source: CM4AI KOLF21J CRISPRi Gene Perturbation Atlas, Harmonizome

Up-regulated genes (280):
PFKFB1, ABCG8, IL31RA, NPR3, IPO9, PLAC1, YWHAH, KCND3, JCHAIN, OTOA, SPEF2, ALS2CL, PRCD, SQOR, BCL2L15, NLRC3, RAB44, PROZ, SAG, CDC42EP3, CPNE5, ANGPT4, GATA3, SURF6, MSX1,
CTRC, TIMD4, LCN8, CERK, RBM8A, PLCD4, FRMPD2, UGT1A8, THBD, ELOVL3, NPIPA6, FSTL5, AP5Z1, CYP2A13, KCNAB1, NLRP10, MPZL2, MAP1LC3C, TPPP2, TRAPPC13, CCN5, TSNAXIP1, KCND1, USP35, TRPC3,
FGF16, IL12A, OR52P1, FPR3, SHD, EGF, PGRMC1, ZFP92, BATF2, GPRC5D, UQCC1, PPM1J, ZBTB16, MPV17L, SPON1, CCNB3, SUMO3, RGS11, ALDH8A1, BEAN1, MEOX2, IL9R, P2RY12, PATE2, OXSR1,
EFCAB9, RAD9B, BRCC3, HSD17B1, GJB2, FCN3, EFCAB12, ANO3, CNNM1, SYT15B, PLA2G6, DGCR6, PTGIR, CFAP126, PNLIPRP2, CDH10, GATM, PLAC8L1, CFAP58, CD59, SMKR1, SLC7A14, MAPK15, MRO, DNAH1,
MYOZ2, WDR31, SHISA8, GIT2, NAXD, HPCAL4, DDB2, RIOK2, PRDM6, NUTM2A, MUCL3, CPB2, ASIC1, CRYBA1, TGFBR3L, PIK3R6, RAB7B, AKAP9, CD164L2, LRRC25, BPIFC, LITAFD, ASB16, C1QTNF9B, SLC46A1,
HHEX, PPP1R14C, PF4V1, PLCD3, CA7, C1orf116, TMEM225B, RAD51D, KIF11, AKR1B15, HADHB, POLR2A, MEIS3, CLEC4C, PCDHA8, SIRT4, FXYD2, MAFK, FBXO38, PASD1, KCNJ11, H4C15, ZNF575, PRR29, SYBU,
MSN, RRH, NAT10, NR4A2, SPTBN5, DES, ODAD1, NOXA1, CYP26A1, ETV7, ZC3H12A, NME8, TMEM17, SLC39A12, GPR37L1, SLC51B, COL11A2, CD48, TMX3, CFI, TMPRSS7, TNC, ZNF510, TMEM86A, CD79B,
KLB, TTLL9, SMIM35, AMDHD1, NUFIP2, ART1, FOSL1, TSHZ1, RPS4X, WASHC1, CHIC2, TEX26, BUD23, CIST1, TANC1, DLK1, C10orf90, CPED1, IL5, NDUFA2, ZSCAN20, TMEM82, GLB1L2, ASXL3, COL17A1,
ADAM20, RNF183, OR2A14, TEDC2, PSMG3, LRRC74A, EPO, BCO1, FOXN2, DNHD1, SLC25A53, JMJD4, OR9H1, IGFL4, PLA2G12B, TBXT, LYPD5, ERAP2, KMO, SACK1A, CKM, GNA15, TMEM60, SGCZ, FCRLB,
APOBEC3A, PRAP1, CIPC, SLC35D3, MESP1, SLC52A1, AGFG2, CYGB, IL18, PTPN20, SLC26A7, LRRC19, ANGPTL4, ULBP3, ADAM7, CSGALNACT1, ESAM, APOBEC3H, IDH3B, FZD1, CYP1A2, CCDC178, C1QTNF7, CYP2C18, ANGPTL8,
NUP210, LIFR, SLC17A7, INHBA, PCDHB10, CCDC17, SMOC1, HBZ, JPH2, COX8A, MAPK8IP2, ANKRD9, PI15, TNFSF13, FAM177B, DMKN, KCNH3, VEGFD, ASB12, GRAP, AZU1, PP2D1, H3C14, CHRDL2, TTC36,
TMPRSS11F, MROH2B, GGT7, HTR1B, NAALADL1

Silenced gene: MED30
